# VGF

Organism: Homo sapiens
Source: Harmonizome dataset LINCS L1000 CMAP CRISPR Knockout Consensus Signatures
Set type: gene perturbation
Association: gene-gene associations by differential expression of gene A following perturbation of gene B
Measurement: gene expression by L1000 assay

VGF nerve growth factor inducible. This gene is specifically expressed in a subpopulation of neuroendocrine cells, and is upregulated by nerve growth factor. The structural organization of this gene is similar to that of the rat gene, and both the translated and the untranslated regions show a high degree of sequence similarity to the rat gene. The encoded secretory protein also shares similarities with the secretogranin/chromogranin family, however, its exact function is not known. [provided by RefSeq, Jul 2008] (NCBI Entrez Gene Database, 7425)

Increased expression (250):
DNMT3A, TATDN2, RHOB, ACAT2, CRIP1, AKR7A2, GAPDH, DACH1, RARRES2, CRABP2, ZDHHC6, NQO2, ALDH1A2, PRDX2, ASS1, AGT, OLFM4, ZNF423, CD200, IMPA2, PITPNC1, GSTA1, SERPINB9, TMSB15A, APOB,
AKR1C3, REG1A, NUSAP1, CA12, DPYSL2, SLC25A6, SLC3A1, TUBA1A, OLFM1, PLIN2, LTBP1, GARS1, ARID4A, ASRGL1, GULP1, PAEP, APOA1, MMP3, TFF1, DMAC2L, APOC3, PCK1, CPE, FABP1, FADS1,
SPC25, SERPINF1, CDC42, CDKN2C, TMEM14B, ISYNA1, SERPINA1, ARG1, NTS, SLC6A8, COMMD8, H1-10, COL6A2, ASB13, APOA2, F2R, TNNT1, IFITM2, NUP37, DCHS1, BMP4, NPTX2, RPA3, AKR7A3, LGALS2,
MMD, WFDC1, MREG, COG2, CACNA2D2, FGFR3, CHKB, RBM3, BTF3P11, MSRB1, HAL, PDCD10, PIPOX, CHMP3, TSC22D1, CDCA4, CNN3, IFT52, SPON2, GALNT6, TMEM158, RNF5, ADIRF, PLA1A, EEF1A2,
PPP2R3C, ALB, FABP6, WFDC2, ANXA4, P3H2, AFP, MUC2, COL18A1, RBBP8, DEFA5, GPC3, DEFA6, L1TD1, MAOB, CDKN3, HMGN4, CCNB2, ORM1, REG1B, CLGN, ACTL6A, RDH14, TSNAX, SELENOP,
RIN3, DNMT3B, MMP1, OIP5, MAP2K6, SULT1A1, AHSG, ALDOB, TOX, CRIP2, NREP, FST, DNALI1, TSPAN7, PSMC3, HEPH, SLC2A4RG, TBC1D16, IFITM1, CBX3, ADD3, TTR, ALAS2, SELENBP1, PGF,
APOM, CPB1, MATN2, MYCN, PYCARD, FGG, KLK12, EPHX2, HILPDA, DNPH1, SNRPB, SDC2, CYFIP2, BHMT2, SPINK4, RAD51AP1, IGFBP2, CAVIN3, MGAM, CXCL3, CNTN1, TRAPPC2L, CA14, UGT2A3, CAPZB,
POU5F1B, GNPAT, CHN2, PRIM1, TRAF5, CPA3, PLA2G2A, NFKBIE, GPA33, PIR, POLE2, CDKN1B, CALML4, TPPP3, MOCOS, CXCL14, CENPX, THY1, LSM5, RNASE1, PAH, SLC4A1, IDH2, KHK, SLC12A7,
CLCA1, KHDRBS3, DIDO1, ENPEP, ENPP2, SLC7A9, ZNF395, CRYM, VEZF1, DCXR, ITPK1, TRMT5, HPCAL1, SMYD2, GFOD3P, CLDN10, ARL4A, AKAP7, HBQ1, ZBTB18, CHAC1, EZR, MYL9, NANOG, FGA,
PNMA1, COX7A1, ST6GAL1, SERPINE2, FXYD2, DCTPP1, CDC20, CD99, PEPD, VASH2, MDFIC, PDZK1, BMX, ATRAID, NSG1, SPAG5, CASP1, ACOX2, ALPL, AGO1, TOM1L1, SNCA, EIF6, AP3S1, COPS4

Decreased expression (250):
GNAS, TM9SF3, CTNND1, KRT7, KRT14, JMJD6, HLA-DQA1, EIF5A, EGR1, EGR2, FABP4, IFI44L, BHLHE41, SYNGR3, ALDH1A3, PTGER4, GALNT7, IFIT1, DSP, ANXA1, ALCAM, PCDH9, AZGP1, KRT15, PPARG,
OXTR, GPRC5A, ANOS1, MYOF, ELF5, TNFSF10, TACSTD2, GABRP, NEAT1, CRYAB, NFATC3, IRS2, GBP1, SEMA3C, GALNT3, FXYD3, GPNMB, DTX4, EFNB2, CYBB, SAT1, COL5A2, CX3CR1, NTRK2, IFI6,
MET, VTCN1, KRT5, CMAHP, TMEM255A, SMARCA2, IFRD2, VLDLR, CYP1B1, GABARAPL1, KANK1, KLRK1, APOD, APLP2, KLF5, FUT9, KLF4, ADO, KRT17, ACSL1, RGS4, FCER1A, CYTL1, EGFL6, STAT1,
SCPEP1, LIPG, PRDX1, CLIC3, PIK3R1, OGT, MFAP5, CCL5, PARP8, SLC12A8, DENND5A, SLPI, SLC1A3, DNAJC6, COLEC12, CXCL10, MICALL1, BLNK, DOCK10, TRIM29, RUNX1, VEGFC, NT5E, SLC12A2, JUNB,
CASK, CYRIA, HK2, IFI27, TNFRSF10B, TJP2, SGK1, ZMAT3, THBS2, CASP2, STK38L, PPL, TRIP6, TUFT1, DMXL2, LIMK2, GOLGA8A, SAMD9, OPTN, GABBR2, PDE4DIP, FGF1, LDHB, EMP1, RTN3,
SLC2A10, H2BC5, CD164, GZMA, SYNM, LGALS3BP, CLDN8, KCNJ16, SEMA4D, UPK1B, PMP2, KYNU, BAZ1A, PER3, H2BC12, NAMPT, PILRB, TP63, TRIM36, SCGB2A2, HBEGF, SOX11, SCRIB, CCDC93, PLEKHB1,
BCAS1, FNDC3B, TPD52, CCL8, MYBPC1, LIMA1, HMGCS2, RGS1, AREG, KRT6A, PADI2, COL11A1, NFAT5, GRAMD2B, ITGAV, SLC20A1, CDK2, JAG1, SERPINB5, ACOX1, MXRA7, LAT2, PYGB, RTN1, FMO2,
ID4, OLR1, ERMP1, SLC34A2, COL10A1, PSCA, ABAT, CDKN1A, H2AC6, NKG7, FUCA1, GLS, SLC35F2, HSPA6, REEP5, DHRS2, FABP7, ABCA8, KIF13B, C3, ARHGEF7, PSAP, ST3GAL5, SLC9A6, GNLY,
MCL1, PIEZO2, ZNF365, TRIO, MBD2, ZBED2, CLIP1, NR1D2, NEBL, B2M, NOL8, MMP7, ZDHHC7, TTC3, KCNN4, DENND3, IFI44, JCHAIN, APOL1, NIBAN1, ATP13A3, ANXA10, SIDT2, TIMM13, GOLM1,
ARHGAP12, HEY1, GPD1L, CTNND2, CAPG, GPR87, GZMB, PLAUR, DOCK9, LRIG1, DEPTOR, ITGB4, ALOX15B, TNFRSF12A, PTGES, AKAP12, ISG15, HSPH1, SPOCK1, MFSD6, EPB41L3, CAPN3, OGA, CD47, PARD3

Link: https://ncbi.nlm.nih.gov/gene/7425
